Organism: Homo sapiens
Source: Harmonizome dataset Tahoe Therapeutics Tahoe 100M Perturbation Atlas
Set type: drug perturbation
Association: gene-drug perturbation associations by differential expression of gene following drug perturbation
Measurement: gene expression by RNA-seq

Increased expression (100):
PDE4D TXNRD1 TJP1 EZR FLNB ZNF608 ECT2 EGFR ZBTB20 GOLGA4 SOX6 MINDY2 ADAM10 CITED2 TTC3 IMMP2L CCNL1 GARS1 PDGFC BRWD1 ANK2 RTN4 ERO1A NUP58 TMEM65
PNISR LOC112694756 TBC1D5 NCKAP1 ROCK1 RNF145 METTL15 ZNF292 PRELID2 IARS1 DPYD HIVEP2 TBL1XR1 TGFBR3 GLI2 ITGB1 NBAS TEAD1 BMP2K AKAP9 UBR5 MAP3K14 HDAC9 HSPA9 NCEH1
CDC73 PLK2 RAB27B PPP2R2A SMYD3 CDC42BPA ARRDC3 VPS13B MAP3K2 GCNT1 SPRED2 PPP3CA BTAF1 ZMYM2 ARB2A ITGA6 SLC2A13 PCGF5 SPTAN1 ZNF638 GSK3B FCHSD2 SPRY4 NAMPT PCBP2
KLF3 PTBP2 MACF1 USP34 NFAT5 MBD5 LDHA ITPR2 ADAM9 COG6 ZBTB38 USP24 RBPJ CCDC68 TNRC6B PAQR3 CNOT1 DSCAM TXNIP PTPN14 DOCK3 PIWIL1 QKI ZFC3H1 FAM91A1

Decreased expression (100):
- PTMA (prothymosin alpha)
- RPS6 (ribosomal protein S6)
- TPT1 (tumor protein, translationally-controlled 1)
- GAPDH (glyceraldehyde-3-phosphate dehydrogenase)
- BMP10 (bone morphogenetic protein 10)
- RPL35A (ribosomal protein L35a)
- RPS8 (ribosomal protein S8)
- B3GALT1 (beta-1,3-galactosyltransferase 1)
- RPL31 (ribosomal protein L31)
- CPED1 (cadherin like and PC-esterase domain containing 1)
- RPL34 (ribosomal protein L34)
- FOXP1 (forkhead box P1)
- RPLP1 (ribosomal protein lateral stalk subunit P1)
- RPS13 (ribosomal protein S13)
- RPS25 (ribosomal protein S25)
- RPL19 (ribosomal protein L19)
- RPS27A (ribosomal protein S27a)
- RBMS3 (RNA binding motif single stranded interacting protein 3)
- RPS23 (ribosomal protein S23)
- RPS3 (ribosomal protein S3)
- RPL26 (ribosomal protein L26)
- RPL37A (ribosomal protein L37a)
- RPL9 (ribosomal protein L9)
- KPNB1 (karyopherin subunit beta 1)
- RPLP2 (ribosomal protein lateral stalk subunit P2)
- RPS29 (ribosomal protein S29)
- CALM2 (calmodulin 2)
- HSPB1 (heat shock protein family B (small) member 1)
- RPL30 (ribosomal protein L30)
- RPS24 (ribosomal protein S24)
- AHNAK (AHNAK nucleoprotein)
- YWHAB (tyrosine 3-monooxygenase/tryptophan 5-monooxygenase activation protein beta)
- RPL23 (ribosomal protein L23)
- RPL38 (ribosomal protein L38)
- RPS27 (ribosomal protein S27)
- SCD (stearoyl-CoA desaturase)
- EBNA1BP2 (EBNA1 binding protein 2)
- DLG1 (discs large MAGUK scaffold protein 1)
- S100A9 (S100 calcium binding protein A9)
- MYL12B (myosin light chain 12B)
- RPS19 (ribosomal protein S19)
- RPL8 (ribosomal protein L8)
- FNDC3B (fibronectin type III domain containing 3B)
- VCL (vinculin)
- RPL37 (ribosomal protein L37)
- MKI67 (marker of proliferation Ki-67)
- CYB5B (cytochrome b5 type B)
- RPL7A (ribosomal protein L7a)
- EIF1 (eukaryotic translation initiation factor 1)
- WSB1 (WD repeat and SOCS box containing 1)
- TM4SF1 (transmembrane 4 L six family member 1)
- SEPTIN9 (septin 9)
- NOP56 (NOP56 ribonucleoprotein)
- PDE4B (phosphodiesterase 4B)
- YWHAE (tyrosine 3-monooxygenase/tryptophan 5-monooxygenase activation protein epsilon)
- HSP90AA1 (heat shock protein 90 alpha family class A member 1)
- RPS21 (ribosomal protein S21)
- NAP1L1 (nucleosome assembly protein 1 like 1)
- ENO2 (enolase 2)
- LOC102724023 (glutamine amidotransferase class 1 domain containing 3B)
- PSMA7 (proteasome 20S subunit alpha 7)
- ASPH (aspartate beta-hydroxylase)
- TUBB4B (tubulin beta 4B class IVb)
- RPL10A (ribosomal protein L10a)
- ANKRD17 (ankyrin repeat domain 17)
- RPL36A (ribosomal protein L36a)
- MTHFD1L (methylenetetrahydrofolate dehydrogenase (NADP+ dependent) 1 like)
- HLA-B (major histocompatibility complex, class I, B)
- NEBL (nebulette)
- RACK1 (receptor for activated C kinase 1)
- RPL36 (ribosomal protein L36)
- RPL13A (ribosomal protein L13a)
- UNC13A (unc-13 homolog A)
- INPP4B (inositol polyphosphate-4-phosphatase type II B)
- UQCRB (ubiquinol-cytochrome c reductase binding protein)
- FTL (ferritin light chain)
- RFC3 (replication factor C subunit 3)
- COX4I1 (cytochrome c oxidase subunit 4I1)
- RPL15 (ribosomal protein L15)
- RPS16 (ribosomal protein S16)
- RPL35 (ribosomal protein L35)
- PITPNC1 (phosphatidylinositol transfer protein cytoplasmic 1)
- HMGB1 (high mobility group box 1)
- RPS28 (ribosomal protein S28)
- ASH1L (ASH1 like histone lysine methyltransferase)
- RPS12 (ribosomal protein S12)
- TAF15 (TATA-box binding protein associated factor 15)
- TOP2A (DNA topoisomerase II alpha)
- SMC4 (structural maintenance of chromosomes 4)
- ASAP1 (ArfGAP with SH3 domain, ankyrin repeat and PH domain 1)
- MYOF (myoferlin)
- IFITM3 (interferon induced transmembrane protein 3)
- RPL27A (ribosomal protein L27a)
- CCND1 (cyclin D1)
- HNRNPK (heterogeneous nuclear ribonucleoprotein K)
- HSPH1 (heat shock protein family H (Hsp110) member 1)
- TUBA1B (tubulin alpha 1b)
- HNRNPA2B1 (heterogeneous nuclear ribonucleoprotein A2/B1)
- ITGA10 (integrin subunit alpha 10)
- S100A10 (S100 calcium binding protein A10)

Gene set: Rapamycin_SNU-1
Rapamycin perturbation in SNU-1 cell line (Tahoe Therapeutics)
